Organism: Homo sapiens
Source: Harmonizome dataset NIBR DRUG-seq U2OS MoA Box Gene Expression Profiles
Set type: drug perturbation
Association: gene-drug perturbation associations by differential expression of gene following drug perturbation
Measurement: gene expression by RNA-seq

Increased expression (69):
MVD SCD FDPS DHCR7 FDFT1 SH3D19 ERG28 TPI1 FADS2 RPLP1 LMBR1 LAMTOR4 RPS19 DDIT4 GAPDH FASN RPL18 NSDHL SOAT2 LOC112694756 RPS5 ENO1 MZT2A AP1M2 EIF4EBP1
A1BG ALDOC ACSS2 COX6B1 PCYT2 TRIB3 REXO2 RPL35A MICA SLC25A1 RPS18 MZT2B RPS27 RPL38 RPS15 RPS14 MYL12B S100A6 CIB1 QPRT ECH1 S100A9 PYCR1 DHCR24 UQCR11
ZNHIT1 TMSB10 COX6A1 NT5DC2 GABARAP SLC25A39 MLF2 FAU GPX4 RPL18A RRP9 YIF1A TMEM97 PCK2 TIMP1 COX8A ATOX1 CA9 BLVRB

Decreased expression (15):
- CDC20 (cell division cycle 20)
- MYL6 (myosin light chain 6)
- MAGED1 (MAGE family member D1)
- LRRC37B (leucine rich repeat containing 37B)
- CDKN3 (cyclin dependent kinase inhibitor 3)
- ARF6 (ARF GTPase 6)
- TUBB4B (tubulin beta 4B class IVb)
- RRM2 (ribonucleotide reductase regulatory subunit M2)
- FLOT1 (flotillin 1)
- MCM3 (minichromosome maintenance complex component 3)
- RXYLT1 (ribitol xylosyltransferase 1)
- JPT1 (Jupiter microtubule associated homolog 1)
- CTSB (cathepsin B)
- RNPS1 (RNA binding protein with serine rich domain 1)
- PTMA (prothymosin alpha)

Gene list: AF-81-JB15_10uM
Dose=10uM, Ketoconazole (Novartis, 47576)
Link: https://pubchem.ncbi.nlm.nih.gov/compound/47576
